# CPC004 MCF7 6H-suloctidil-10.0

Organism: Homo sapiens
Source: Enrichr library LINCS L1000 Chem Pert
Set type: genes differentially expressed after treatment with a drug or compound
Resource: https://clue.io/

Up-regulated or higher (52):
- ABCE1 (ATP binding cassette subfamily E member 1)
- ABI2 (abl interactor 2)
- ANKRD12 (ankyrin repeat domain 12)
- BCKDHB (branched chain keto acid dehydrogenase E1 subunit beta)
- CASKIN2 (CASK interacting protein 2)
- CCKAR (cholecystokinin A receptor)
- CD24 (CD24 molecule)
- CD47 (CD47 molecule)
- CD81 (CD81 molecule)
- CEP76 (centrosomal protein 76)
- CLN3 (CLN3 lysosomal/endosomal transmembrane protein, battenin)
- CPD (carboxypeptidase D)
- CRBN (cereblon)
- DBI (diazepam binding inhibitor, acyl-CoA binding protein)
- DIMT1 (DIM1 rRNA methyltransferase and ribosome maturation factor)
- DNM1L (dynamin 1L)
- DSG2 (desmoglein 2)
- DTNA (dystrobrevin alpha)
- EP300 (EP300 lysine acetyltransferase)
- ETF1 (eukaryotic translation termination factor 1)
- FOXC2 (forkhead box C2)
- HAVCR1 (hepatitis A virus cellular receptor 1)
- HUS1 (HUS1 checkpoint clamp component)
- IFT81 (intraflagellar transport 81)
- IGF1R (insulin like growth factor 1 receptor)
- IL6ST (interleukin 6 cytokine family signal transducer)
- ITCH (itchy E3 ubiquitin protein ligase)
- ITGB1BP1 (integrin subunit beta 1 binding protein 1)
- KAZN (kazrin, periplakin interacting protein)
- KCNK5 (potassium two pore domain channel subfamily K member 5)
- LINC00115 (long independently transcribed non-coding RNA 115)
- LOC440434
- MAPKBP1 (mitogen-activated protein kinase binding protein 1)
- NASP (nuclear autoantigenic sperm protein)
- NAXD (NAD(P)HX dehydratase)
- NOTCH1 (notch receptor 1)
- NPR1 (natriuretic peptide receptor 1)
- NQO2 (N-ribosyldihydronicotinamide:quinone dehydrogenase 2)
- OGT (O-linked N-acetylglucosamine (GlcNAc) transferase)
- PLCE1 (phospholipase C epsilon 1)
- PMVK (phosphomevalonate kinase)
- PPIC (peptidylprolyl isomerase C)
- PRC1 (protein regulator of cytokinesis 1)
- PRDM1 (PR/SET domain 1)
- PTK2B (protein tyrosine kinase 2 beta)
- RAP2A (RAP2A, member of RAS oncogene family)
- RPAP1 (RNA polymerase II associated protein 1)
- SYNRG (synergin gamma)
- TAPBPL (TAP binding protein like)
- TBC1D1 (TBC1 domain family member 1)
- TLR5 (toll like receptor 5)
- TNFRSF9 (TNF receptor superfamily member 9)

Down-regulated or lower (34):
- URI1 (URI1 prefoldin like chaperone)
- ZNF79 (zinc finger protein 79)
- ZNF783 (zinc finger protein 783)
- GUCY1B1 (guanylate cyclase 1 soluble subunit beta 1)
- TNFRSF4 (TNF receptor superfamily member 4)
- ZNHIT6 (zinc finger HIT-type containing 6)
- KLHL26 (kelch like family member 26)
- CASP10 (caspase 10)
- ZNF787 (zinc finger protein 787)
- HHEX (hematopoietically expressed homeobox)
- NPAS2 (neuronal PAS domain protein 2)
- COL8A1 (collagen type VIII alpha 1 chain)
- APBB2 (amyloid beta precursor protein binding family B member 2)
- PPP2R3C (protein phosphatase 2 regulatory subunit B''gamma)
- KIF14 (kinesin family member 14)
- ZNHIT3 (zinc finger HIT-type containing 3)
- ABHD5 (abhydrolase domain containing 5, lysophosphatidic acid acyltransferase)
- ZNHIT2 (zinc finger HIT-type containing 2)
- CLDN14 (claudin 14)
- PFKL (phosphofructokinase, liver type)
- DAXX (death domain associated protein)
- RAB31 (RAB31, member RAS oncogene family)
- PVRIG (PVR related immunoglobulin domain containing)
- ERAP1 (endoplasmic reticulum aminopeptidase 1)
- SESN1 (sestrin 1)
- ZYX (zyxin)
- GM2A (ganglioside GM2 activator)
- ACRV1 (acrosomal vesicle protein 1)
- ZZEF1 (zinc finger ZZ-type and EF-hand domain containing 1)
- ZSCAN12 (zinc finger and SCAN domain containing 12)
- EPB41L1 (erythrocyte membrane protein band 4.1 like 1)
- ZSCAN16 (zinc finger and SCAN domain containing 16)
- EHD1 (EH domain containing 1)
- DHRS2 (dehydrogenase/reductase 2)
